Gene set: S-ruxolitinib
Species: Homo sapiens
Database: Enrichr library LINCS L1000 Chem Pert Consensus Sigs
Set type: genes differentially expressed after treatment with a drug or compound
Resource: https://maayanlab.cloud/sigcom-lincs/#/Download

Up-regulated or higher (247):
ABCC4, ABCG1, ACP1, ACTR2, ADCY7, ADGRL2, ADI1, ADRB2, AFP, AKT3, ALDH1A2, ANPEP, AP1S2, APOA1, APOA2, APOB, ARHGAP26, ASAP1, ASRGL1, ATN1, ATP2B4, AZIN1, BEX1, BEX4, BTBD3,
C3, CALM3, CAMK2N1, CBS, CCDC6, CCKBR, CCL20, CCL5, CCNA2, CCNB1IP1, CCNB2, CD1D, CD2, CD200, CD3D, CD69, CDC42EP3, CDH2, CELSR2, CHMP4A, CKB, CKS2, CLIC5, CLU, CNIH1,
COA1, COL5A1, CPB1, CPM, CTSG, CX3CR1, DCUN1D4, DEFB1, DLK1, DPYD, DPYSL2, EGR1, EGR2, EGR3, EIF5A, ELOVL5, ELP3, EPHB2, EREG, ESR1, ETS2, F2R, FADS1, FBN2, FGR,
FJX1, FZD6, GABBR1, GAS7, GASK1B, GBP1, GINS1, GLIPR1, GMNN, GNG11, GOLT1B, GSTM3, GTPBP8, GZMK, HAL, HAND1, HMGB3, HMOX1, HPSE, HSPB6, IDE, IDH3A, IFRD1, IL1B, IL6ST,
ISOC1, ITGA4, ITGAE, ITPR1, KCNK3, KCTD12, KIF18B, LAMP5, LAPTM4B, LAPTM5, LCP2, LDB2, LDLR, LDOC1, LEF1, LGALS2, LGALS3BP, LMNB1, LMO2, LPL, LRIG1, LRRC8B, LST1, LTBP1, LY86,
MAD2L1, MAK16, MAN2A1, MARCKS, MDK, MED21, MEF2C, MEIS1, MEIS2, MRPS16, MSX1, MTRR, MYBL1, MYH10, MYOF, NADK, NECTIN3, NEFM, NETO2, NFATC4, NID1, NPY, NR2F1, NRGN, NRIP3,
OGN, OVGP1, OXTR, P2RX5, PAK1IP1, PANK3, PARP2, PCLAF, PCP4, PDE2A, PDP1, PFN2, PIEZO2, PIGK, PLAGL1, PLAGL2, PLAT, PLCB1, PLD3, PNMA2, POLE2, PPBP, PRKAR2B, PRKCA, PRKCB,
PRKCQ, PRKDC, PRPF4, PSAT1, PTN, PTP4A1, PTP4A3, RBM7, RBP1, RCAN1, REEP1, RFC3, RGS4, RIPOR2, RNH1, RTN1, RUFY3, SAR1B, SCARB2, SCD5, SCG2, SCGB1D2, SCGB2A1, SEC23A, SERPINA1,
SFRP1, SH3GL3, SHTN1, SIRT3, SLC25A32, SLC26A2, SLC47A1, SLC7A1, SNAP25, SOAT1, SORT1, SOX11, SOX17, SPTSSA, SRC, SRGN, SRPX, SSX2IP, STAT3, STC2, STMN2, SUB1, TFPI2, TGFBR2, THBS1,
TIMM9, TLN1, TLR4, TMEM126B, TNFSF4, TOX, TRPC1, TSPYL5, TUBB4A, TYMS, TYW2, UBE2K, UCHL5, UTRN, VCAN, VWF, WDR3, WT1, YIPF5, ZBTB38, ZFP36L1, ZWINT

Down-regulated or lower (248):
AASS, ACP5, ADAM28, ADAM8, ADH1C, ADIRF, AGR2, AHNAK, ANG, ANOS1, ANXA1, ANXA10, APOD, AQP3, ARMCX2, ASXL2, ATP5MC2, ATP9A, BCAS1, BLNK, BMP4, CA2, CARMIL1, CASP10, CAVIN3,
CCND2, CD302, CD40, CDIPT, CEACAM5, CEACAM6, CERS2, CES1, CFD, CFH, CHEK1, CHMP6, CIAO3, CNR1, COL10A1, COMP, COMT, COQ8A, COXFA4L2, CPA3, CRYAB, CSTB, CTSE, CTSK, CXADR,
CXCL14, CXCL5, CXCL8, CYP1A1, CYP26B1, CYP3A5, DDAH2, DENND1B, DSE, DSG3, DUOX2, E2F2, EFNA1, EIF3G, ENPP1, FABP7, FAM117A, FCGBP, FERMT1, FKBP11, FOXC1, FST, GABARAPL2, GALNT3, GCNT3,
GLUL, GMDS, GNA15, GNAI1, GPM6B, GPRC5A, GPX2, GRN, GSDMB, GSTA1, GSTP1, HBP1, HK2, HS3ST1, HSD11B1, HSP90AA1, HSPA2, HSPA6, IFI27, IFITM1, INHBA, INSIG2, INSR, IRAK3, IRF6,
IRS1, IRX5, ISCU, ITGB4, ITM2C, JUP, KCTD14, KIF14, KLF5, KRT13, KRT17, KRT19, KRT20, KRT5, KRT6A, KRT6B, KYNU, L1TD1, LASP1, LGALS4, LITAF, LPCAT4, LXN, LY75, LYPD3,
LYZ, MAGI2, MAN1C1, MAP7, MBTPS1, MECOM, MKNK2, MMP1, MMP10, MMP3, MMP9, MNAT1, MOK, MPO, MREG, MSMB, MT1F, MT1G, MT1H, MT1HL1, MT1M, MT1X, MUC13, MUC2, MUC5AC,
MXI1, MYCL, NDRG1, NELL2, NFATC3, NFE2L3, NFIB, NFKB2, NPIPB3, NPTX2, NR1H3, NTS, NUPR1, NXN, PAK1, PALLD, PAN2, PAPSS2, PCOLCE2, PDZK1IP1, PERP, PGF, PKP1, PLAAT3, PLAU,
PLEK2, POLG2, PPFIBP2, PPL, PROCR, PROM1, PSCA, PTPRZ1, PXDC1, PYCARD, RAB13, RARRES1, RARRES2, RBPMS, REG1A, RND3, RNF128, S100A11, S100A2, S100A8, SDC1, SELENBP1, SELENOP, SEMA4C, SERPINB1,
SERPINB3, SERPINB4, SERPINB5, SERPING1, SH3BP4, SHROOM2, SLAMF7, SLC17A9, SLC2A10, SLC38A2, SLC6A14, SOWAHC, SPINK1, SPINT2, SPP1, SPRR1A, SPRR1B, SPRR3, SQSTM1, STATH, STC1, STK26, SULT1C2, SWAP70, TACSTD2,
TCN1, TENT5A, TF, TFF1, TFPI, TM4SF1, TMBIM1, TMPRSS4, TPD52, TPM2, TPSAB1, TPSB2, TRAF3IP2, TRIM29, TRIM8, TSPAN1, TSPAN8, TXNDC9, UGP2, VAMP5, VAMP8, WFDC1, WIPI1
